CPC006 HA1E 24H-uk 356618-10.0
Homo sapiens, Enrichr library LINCS L1000 Chem Pert

Set type: genes differentially expressed after treatment with a drug or compound
Resource: https://clue.io/

Up-regulated or higher (40):
ASPN, CD164, CEP76, FBXO24, CTF1, AMACR, ALPG, NFATC3, CCDC144A, RASA1, ADAMTS7, AKT3, ANK1, NPR2, PLS1, NR3C1, IKZF1, CEP164, ADAM23, DDX3X, ADH5, EID1, CAPNS1, PLXNC1, NFIB,
ALDH3B1, KCNK7, CMAS, PRDM2, BHLHE40, IGHM, PTK2B, FERMT2, IL17RB, C2CD5, SNCA, GYS1, PLXNB2, CROCCP3, ADAP1

Down-regulated or lower (71):
- ADH1B (alcohol dehydrogenase 1B (class I), beta polypeptide)
- AFF2 (ALF transcription elongation factor 2)
- AFF3 (ALF transcription elongation factor 3)
- AGRN (agrin)
- AKT1 (AKT serine/threonine kinase 1)
- APOA1 (apolipoprotein A1)
- ARID5B (AT-rich interaction domain 5B)
- ARPC4 (actin related protein 2/3 complex subunit 4)
- ATF7IP (activating transcription factor 7 interacting protein)
- BUB1 (BUB1 mitotic checkpoint serine/threonine kinase)
- CA12 (carbonic anhydrase 12)
- CBFA2T2 (CBFA2/RUNX1 partner transcriptional co-repressor 2)
- CCHCR1 (coiled-coil alpha-helical rod protein 1)
- CDC14A (cell division cycle 14A)
- CDK2 (cyclin dependent kinase 2)
- CDKL1 (cyclin dependent kinase like 1)
- CFLAR (CASP8 and FADD like apoptosis regulator)
- CHD7 (chromodomain helicase DNA binding protein 7)
- CHRNG (cholinergic receptor nicotinic gamma subunit)
- CLCN7 (Cl-/H+ antiporter 7)
- COL8A1 (collagen type VIII alpha 1 chain)
- CPS1 (carbamoyl-phosphate synthase 1)
- CRTAP (cartilage associated protein)
- CUL9 (cullin 9)
- CYP2A7 (cytochrome P450 family 2 subfamily A member 7)
- DCAF8 (DDB1 and CUL4 associated factor 8)
- DDX28 (DEAD-box helicase 28)
- DHRS2 (dehydrogenase/reductase 2)
- DLGAP1 (DLG associated protein 1)
- DLGAP4 (DLG associated protein 4)
- DNAJC6 (DnaJ heat shock protein family (Hsp40) member C6)
- DNAJC9 (DnaJ heat shock protein family (Hsp40) member C9)
- DPY19L2P2 (DPY19L2 pseudogene 2)
- DPYD (dihydropyrimidine dehydrogenase)
- DSCR4 (Down syndrome critical region 4)
- EP400 (E1A binding protein p400)
- FDFT1 (farnesyl-diphosphate farnesyltransferase 1)
- FNDC4 (fibronectin type III domain containing 4)
- FRZB (frizzled related protein)
- GGA2 (golgi associated, gamma adaptin ear containing, ARF binding protein 2)
- GK2 (glycerol kinase 2)
- GMNN (geminin DNA replication inhibitor)
- GNB5 (G protein subunit beta 5)
- HGF (hepatocyte growth factor)
- HLA-B (major histocompatibility complex, class I, B)
- HNRNPA3 (heterogeneous nuclear ribonucleoprotein A3)
- INTS9 (integrator complex subunit 9)
- ITGB5 (integrin subunit beta 5)
- L1CAM (L1 cell adhesion molecule)
- LOXL3 (lysyl oxidase like 3)
- LYRM1 (LYR motif containing 1)
- ME2 (malic enzyme 2)
- MNAT1 (MNAT1 component of CDK activating kinase)
- NALF2 (NALCN channel auxiliary factor 2)
- NAXD (NAD(P)HX dehydratase)
- NOTCH1 (notch receptor 1)
- PSMC6 (proteasome 26S subunit, ATPase 6)
- PTGDR (prostaglandin D2 receptor)
- PTGER4 (prostaglandin E receptor 4)
- REX1BD (required for excision 1-B domain containing)
- RGS2 (regulator of G protein signaling 2)
- RPP38 (ribonuclease P/MRP subunit p38)
- SSBP2 (single stranded DNA binding protein 2)
- SYK (spleen associated tyrosine kinase)
- TALDO1 (transaldolase 1)
- TANC2 (tetratricopeptide repeat, ankyrin repeat and coiled-coil containing 2)
- THAP11 (THAP domain containing 11)
- TSKU (tsukushi, small leucine rich proteoglycan)
- XBP1 (X-box binding protein 1)
- YRDC (yrdC N6-threonylcarbamoyltransferase domain containing)
- ZSCAN18 (zinc finger and SCAN domain containing 18)
